Organism: Homo sapiens
Source: CM4AI KOLF21J CRISPRi Gene Perturbation Atlas, Harmonizome

Up-regulated genes (232):
ABCA4, ACSL5, ADGRG7, AGO1, AKAIN1, ALPG, AMPH, ANGPTL6, ANXA8, APOBEC3A, ARMCX5, ASIC3, ATP13A5, ATP6V0A1, BCL11A, BCO2, BEST4, BHLHA15, BICDL1, BICRAL, BID, C19orf67, C8B, CALHM1, CALHM2,
CCDC185, CCK, CCR8, CCT7, CEACAM20, CEACAM21, CEBPE, CELA2A, CEMP1, CFAP157, CFHR4, CLEC20A, CLEC2A, CLEC3A, CLEC4F, CNGB1, CNOT3, CNTN5, CORO1C, CPLX1, CPQ, CRB1, CREB5, CROCC2, CTSF,
CUEDC2, CYP24A1, CYP2E1, CYP3A4, DEFB109B, DNAJB7, DNAJC5B, DQX1, DSEL, DSG1, DUSP19, ECHDC3, EDN2, EFCC1, EFNB3, EPX, FAIM2, FAM131C, FSTL5, GALNT15, GATA2, GATD1, GCGR, GGCT, GLRA3,
GLYAT, GPR179, GPR20, GPR83, GRIK4, GSTT2B, GYG2, GZMM, H2BC1, H3-7, HAPLN3, HCRTR2, HES7, HMX1, HRCT1, HTR1B, IFTAP, IL1B, IL26, IL5, ISOC2, ISX, ITGAD, KCNIP2, KCNK3,
KHDC3L, KLRD1, KTI12, LARP1, LIM2, LOC124900192, LOC124903233, LRG1, LY6H, LY6K, LY96, MAGEA2B, MAGI1, MASP2, MCCD1, MFN2, MIF, MKRN3, MLH1, MORC1, MRPL46, MRPL54, MRPS27, MTA1, MTMR11,
MYL4, MYMK, MYO1A, MYOZ2, NANOS3, NMUR1, NPIPB9, NR2F2, NSG1, NXPH3, NYX, OIT3, OPN5, OR13A1, OR52D1, OR52K1, OR56B1, OR9Q1, OTOF, P3H1, PAG1, PAPOLB, PARVB, PATE2, PCDHA10,
PCDHAC2, PELI1, PERM1, PGA3, PGM1, PLCB1, PLVAP, PM20D1, POU3F3, PRM1, PRSS37, PSG8, PSMA8, PSMB3, PTPN20, PTPN22, RAB39A, RAET1G, RDH8, RIPPLY2, RNASE7, RNF113B, RNF214, RPL22L1, RPLP1,
RPS5, RWDD1, SAMD15, SCN2B, SEMA6D, SERPINA12, SHCBP1, SLAMF1, SLC25A30, SLC25A34, SLC25A5, SLC4A9, SLC5A1, SLC5A8, SLC6A18, SLC6A2, SLC7A4, SMCO1, SPANXC, SPATS1, SPCS2, SPINK6, SPMIP11, SPRR1B, ST18,
TBC1D3L, THEMIS, THTPA, TIGIT, TLNRD1, TM4SF20, TMEM176A, TMEM278, TMEM87B, TMIE, TMPRSS12, TMPRSS3, TNFSF10, TNFSF15, TOM1, TRAF3IP3, TRIM21, TRIM63, TRMT1, TSPAN8, UBE2L5, UNC13C, USP4, UTS2B, VCX3A,
VWA2, WFDC8, WNT2, XKR3, ZC3H11D, ZNF195, ZZEF1

Silenced gene: ATP2B1
